DPI-201106
Homo sapiens, Enrichr library LINCS L1000 Chem Pert Consensus Sigs

Set type: genes differentially expressed after treatment with a drug or compound
Resource: https://maayanlab.cloud/sigcom-lincs/#/Download

Up-regulated or higher (244):
ABCC5, ABHD2, ABLIM1, ACOX2, ACSL1, ACTN1, ACTR2, ADGRB3, ADO, AHSG, AMPD3, ANP32E, ANXA3, APBB2, APLP2, APOD, ARL8B, ARMCX2, ASAP1, ASAP2, ATP10D, ATP8A1, AZIN1, B4GALT5, BACE2,
BASP1, BEX4, BIK, CAMK2N1, CAMP, CAPN3, CAPRIN2, CCDC86, CCN1, CCNB1IP1, CD164, CD40, CD44, CD59, CD81, CD82, CDC20, CDCP1, CDH1, CEACAM8, CHST2, CKAP4, CKM, CLCA2, CLGN,
CLIC3, COG7, COL4A5, CORO2B, CRISP3, CSTA, CTNND1, CTPS1, CTSD, CXCL10, CXCL11, CXCL9, CYP1B1, DCAF16, DCT, DEFA4, DEPP1, DGKZ, DHRS2, DLK1, DMD, DNM1L, DSP, DUSP5, E2F2,
EGR2, EHBP1, ENC1, EREG, EXT1, F3, FABP7, FAM120A, FAM3C, FBN1, FCN1, FGF14, FGFR3, FGR, FHOD3, FLNA, FOSL1, G0S2, GABRP, GALE, GALNT14, GBP1, GCLC, GPER1, GPR87,
GPSM2, GPX3, GREB1, GSDME, HDAC9, HLA-C, HLA-F, HMGA1, HTRA1, IDO1, IKBKE, IKZF1, IL1RN, IPO13, IRF6, IRS2, ITGB1BP1, IVNS1ABP, JAG1, JUNB, KANK1, KCNK3, KCNN4, KCTD12, KMO,
KRT13, KRT19, KRT5, KRT7, KYNU, LAP3, LCK, LCN2, LEF1, LHFPL6, LIMA1, LRIG1, LTBP1, LTF, MAL, MAP1B, MAPK10, MB, MCTP1, MEIS2, MEST, MET, METRN, MICALL1, MLPH,
MMP7, MMP8, MREG, MSMB, MYBPC2, MYH9, NBPF10, NPTN, NPY, NR2F1, NRP1, NT5E, PACSIN2, PAX5, PDE4DIP, PDE8B, PDP1, PEA15, PEG10, PEG3, PERP, PFKL, PFKM, PFKP, PIK3R1,
PLAT, PLEK2, PPM1H, PRG2, PRKCH, PRTN3, PSMB8, PXN, RAB25, RABGAP1L, RASGRP1, RCAN2, RHOB, RHOBTB3, RNF167, S100A11, S100A14, S100P, SCG2, SCG5, SEMA3C, SERPINB2, SFRP1, SH3GLB2, SIRT3,
SLC1A1, SLC25A36, SLC37A4, SLC5A6, SLC75A1, SLC7A1, SLC7A5, SMAD1, SMARCA1, SMC6, SMG7, SNAP25, SNCA, SORBS2, SORL1, SRD5A1, SRPX, STEAP3, SVIL, SYT1, TACSTD2, TAGLN2, TGFA, TGFB1, TGM2,
TIMM9, TMEM158, TNFSF4, TPM4, TRA2B, TRAF1, TRIB2, TSPYL5, TTC3, TTN, VEGFA, VLDLR, VSNL1, WASF1, WEE1, YME1L1, ZBTB38, ZFP36L1, ZIC1

Down-regulated or lower (248):
SOX4, CHPT1, FRZB, CFD, RPA3, CNOT4, SELENBP1, ACKR3, CDH17, POLG2, IFI6, TWIST1, EDN3, HSBP1, CA2, IRF7, LEFTY1, XPO7, SRGN, TBL1XR1, TMEM59, TENT5C, ZNF721, COXFA4, IDE,
AKR1C3, COL2A1, SEMA6A, NAA10, UGT2B17, NUP85, MUC2, DLX2, DPY19L1, GAB2, LRRC41, HSPB8, SLC30A1, NCOA2, HBB, ABCA3, CASP10, SMARCD3, PCLAF, TMT1A, RAPGEF2, CPT1A, HELLS, CYTIP, SPP1,
HSPA1A, CYTL1, MAP7, UBE2B, RPS27L, NAT2, EVA1B, NFU1, MXI1, NDUFA1, MSLN, ZBTB20, AMZ2, ARHGEF40, FOXJ3, TMEM176B, TXNDC15, NFATC3, PON2, MT1X, COL5A2, SSR4, ISG15, EFNA1, SAMSN1,
HSD17B4, ZBTB18, FOLR2, ZNHIT1, PCOLCE, GTF3A, NETO2, PCNA, JCHAIN, SELENOP, RNF11, MINPP1, DAPK1, CXCL2, ZG16, CIB2, RARRES2, FGB, TXN, GSDMD, CXCL12, MT1M, PIM2, PDZK1IP1, PLAAT3,
PPP1R13B, PDGFC, LMCD1, GSTO1, CENPX, DCTN6, TBCA, SIAH1, CDKN1B, FBXL12, POLR1D, CDKN2A, NDNF, GOLM1, FBXW7, LAGE3, MT1E, EGLN3, CXCL6, UQCRQ, TRIM8, SEC61G, PRRX2, NAT1, NID1,
PFDN4, ASS1, NXT2, COX5B, PSMA6, ID2, DEFB4A, LAMP5, PIN4, NDUFAB1, JAM3, CEACAM7, TFPI, ATP5PD, PFKFB3, ZNF217, TSPAN3, HOXD1, SYNM, MX2, BRD8, PSMB4, TIMM8B, CD36, S100A10,
TAOK1, HOPX, NDUFB3, LAMA3, JPT1, RGS5, COX7A2, HSPA6, NFATC1, MYLK, ADIRF, ANPEP, PDCD4, UQCRH, TOB1, CXCL14, RPS4Y1, IFT25, SNRPG, SPINK1, GNAI1, ECHDC3, TSC22D2, CASP7, TXNL1,
TXNDC9, RNASE1, LSM5, ZNHIT3, EPHB2, CHMP6, ITM2C, NOTCH2NLA, SARAF, ZW10, TRAPPC3, ZC3HAV1, OLFML3, ATP2B1, GMFG, MTUS1, AQP1, PSMA5, NDUFB11, SERPINB4, ERGIC3, PSMB3, AQP3, MAP3K8, PPFIA1,
F13A1, PCSK5, THAP11, NNMT, MT1F, PSMA7, LACTB2, CYP4B1, NDUFB8, SUPV3L1, CSNK1G3, HMOX1, HPGD, COX7B, SLC34A2, ATP5MG, MAF, FANCI, IMPA2, NUTF2, ACAT2, PELI1, MAB21L2, FGFR1, FCGR2B,
POGLUT2, ICAM2, MYH11, CRYAB, HOXC6, CA4, TMSB15A, SERPINH1, GJA1, SMAD6, COX7C, COPZ2, MAFG, CHN1, SULT1A1, PSMD11, TYROBP, ACAA2, VPS28, PXMP2, HBP1, SLC27A2, EAPP
